# LJP009 MCF7 24H-PD-0325901-10

Organism: Homo sapiens
Source: Enrichr library LINCS L1000 Chem Pert
Set type: genes differentially expressed after treatment with a drug or compound
Resource: https://clue.io/

Up-regulated or higher (60):
- RGS5 (regulator of G protein signaling 5)
- STC2 (stanniocalcin 2)
- SFTPB (surfactant protein B)
- S100A11 (S100 calcium binding protein A11)
- DRAM1 (DNA damage regulated autophagy modulator 1)
- DUSP1 (dual specificity phosphatase 1)
- MVP (major vault protein)
- DIPK1A (divergent protein kinase domain 1A)
- CSTA (cystatin A)
- NELL2 (neural EGFL like 2)
- CD55 (CD55 molecule (Cromer blood group))
- GPER1 (G protein-coupled estrogen receptor 1)
- SFTPC (surfactant protein C)
- COL4A2 (collagen type IV alpha 2 chain)
- LAMP3 (lysosome associated membrane protein 3)
- MYO6 (myosin VI)
- IL32 (interleukin 32)
- COL3A1 (collagen type III alpha 1 chain)
- CHGB (chromogranin B)
- HTATIP2 (HIV-1 Tat interactive protein 2)
- RGS10 (regulator of G protein signaling 10)
- TBC1D9B (TBC1 domain family member 9B)
- DAB2 (DAB adaptor protein 2)
- GDF15 (growth differentiation factor 15)
- DNAJC12 (DnaJ heat shock protein family (Hsp40) member C12)
- AQP3 (aquaporin 3 (Gill blood group))
- SHTN1 (shootin 1)
- CD24 (CD24 molecule)
- PERP (p53 apoptosis effector related to PMP22)
- KRT14 (keratin 14)
- GABRP (gamma-aminobutyric acid type A receptor subunit pi)
- SLC39A6 (solute carrier family 39 member 6)
- AMDHD2 (amidohydrolase domain containing 2)
- HEBP1 (heme binding protein 1)
- ABAT (4-aminobutyrate aminotransferase)
- NDRG1 (N-myc downstream regulated 1)
- KCTD12 (potassium channel tetramerization domain containing 12)
- MMP7 (matrix metallopeptidase 7)
- CDH1 (cadherin 1)
- GHR (growth hormone receptor)
- GATA3 (GATA binding protein 3)
- ABLIM1 (actin binding LIM protein 1)
- ENPP2 (ectonucleotide pyrophosphatase/phosphodiesterase 2)
- TRIM33 (tripartite motif containing 33)
- APOD (apolipoprotein D)
- H2BC12 (H2B clustered histone 12)
- LPCAT1 (lysophosphatidylcholine acyltransferase 1)
- SFTPA2 (surfactant protein A2)
- H2AC6 (H2A clustered histone 6)
- NBEA (neurobeachin)
- SCD (stearoyl-CoA desaturase)
- ELF3 (E74 like ETS transcription factor 3)
- MARCHF8 (membrane associated ring-CH-type finger 8)
- TNS1 (tensin 1)
- SCGB1A1 (secretoglobin family 1A member 1)
- TACSTD2 (tumor associated calcium signal transducer 2)
- S100A4 (S100 calcium binding protein A4)
- VTCN1 (V-set domain containing T cell activation inhibitor 1)
- FBP1 (fructose-bisphosphatase 1)
- TTC39A (tetratricopeptide repeat domain 39A)

Down-regulated or lower (52):
HAL, MFAP5, COL10A1, RPS21, CALR, COMP, EIF5, IFRD2, TNS3, SFRP4, PDE4B, ENPP1, PXMP2, GPX2, MCL1, GPM6B, LRRC15, ITGB5, FBN1, TIMP3, S100P, ITM2A, F2RL1, CGRRF1, CYTL1,
GPX3, RANBP1, CSGALNACT1, CRELD2, INHBA, SPOCK1, PLOD2, THBS1, NOL3, H2BC8, DUSP4, CNN3, CD200, SCG5, CD44, FOSL1, ASPN, CCK, GGH, PER2, PLAU, DHX9, TCN1, EREG, C6orf62,
MINDY1, PRSS23
